Gene set: SLC25A6
Organism: Homo sapiens
Source: Enrichr library LINCS L1000 CRISPR KO Consensus Sigs
Set type: genes differentially expressed after knockdown, knockout, mutation or overexpression of the named gene
Resource: https://maayanlab.cloud/sigcom-lincs/#/Download

Up-regulated or higher (247):
ABAT, ACADVL, ACKR3, ACTA1, ADAMTS5, AGAP1, ALOX5AP, AMDHD2, ANK2, ANKRD10, ANXA3, APOBEC3A, APOLD1, ASCL1, ATP1A2, AUTS2, BCL2A1, BCL6, BEX1, BHLHE41, BMP2, C1QA, C1QB, C3AR1, C5AR1,
CCL4, CCND2, CCR1, CD14, CD163, CD320, CDC20, CEACAM1, CEACAM6, CENPE, CFI, CHD7, CHI3L1, CKM, CNR1, COL1A2, COL3A1, COL5A2, CRABP1, CRABP2, CRCT1, CRYAB, CTBP1, CX3CR1, CXCL11,
CXCL13, CYBB, DDR2, DMD, DMXL2, DOCK9, DRC9, DTNA, ECM1, EDNRB, EFEMP1, EGFL6, EHD3, EN1, ENOPH1, EREG, FABP4, FAM169A, FGFBP1, FHL1, FMO2, FMOD, GABRP, GASK1B, GBP1,
GBP2, GIMAP4, GIMAP6, GJA1, GLUL, GPRC5B, GRIA2, GZMB, GZMH, HNMT, HOPX, HSPB8, ID4, IFNG, IL1RN, IL32, IL33, ITGAM, JAG1, JAKMIP2, JMJD6, KANK1, KCNJ16, KCNJ2, KIF5B,
KLF5, KLHL41, KRT13, KRT14, KRT15, KRT16, KRT17, KRT18, KRT19, KRT6A, KRT6B, LGR5, LHFPL6, LIMCH1, LMO3, LMO4, LRRC17, LRRC2, LUM, MAF, MAFB, MAP3K7CL, MARCKS, MARK1, MECOM,
MEF2C, MEIS2, MET, MGP, MMP7, MN1, MNAT1, MPPED2, MPRIP, MS4A4A, MSX1, MTCL1, MXRA7, MYBL1, MYBPC1, MYBPC2, MYH2, MYL2, MYO6, MYOT, NAV2, NEBL, NKG7, NLGN1, NOP56,
NOVA1, NR2F1, NTRK2, OGN, OLFM4, OXTR, PAM, PAX6, PBX1, PCNA, PCP4, PCSK1, PDE4DIP, PDE8B, PDGFD, PDGFRA, PDZRN3, PFKFB3, PFKP, PHLDA1, PKP1, PLBD1, PLCB1, PLCB4, PLEKHM1,
PLN, PLS3, PLTP, PMM2, PNMA2, POSTN, PPP1R13B, PPP2R2B, PRF1, PRR7, PTGIS, PTH2R, PTPRA, PTPRN2, RAD23B, RARRES1, RBPMS, RCAN2, RGL1, RGS13, RGS5, RIN2, RNPS1, RRBP1, RYR1,
S100A11, S100A8, S100P, SDC4, SERPINA1, SERPINB5, SIRPA, SLC24A3, SLC2A5, SLC38A1, SLC7A5, SOX11, SOX9, SPARC, SPRR1B, SPRR3, SPRY2, STC2, STON1, SUB1, SYNM, SYT11, TAF15, TAGLN, TASOR2,
TCN1, TFPI, TFPI2, TLR4, TM4SF1, TMEM176B, TNFAIP6, TNNC2, TOX, TPBG, TRIM22, TTN, UPP1, USP22, VSIG4, WSB1, XAF1, XCL1, ZBED2, ZEB2, ZFPM2, ZNF365

Down-regulated or lower (243):
ABCC4, ACAT1, ACOT7, ADA2, AFF1, AGTR1, AKR1C1, AKR1C2, AKR1C3, ALAD, ALCAM, ALDH2, ANO10, ANPEP, APOC1, ARG1, ASRGL1, ASS1, ATG4A, ATP5MG, AVPI1, AXL, BEX4, BID, BPHL,
BTG1, BTK, C1QTNF3, CA2, CAMK2N1, CAMLG, CAPG, CASP10, CCNE2, CCNF, CD1A, CD1B, CD1C, CD1E, CD48, CD58, CDKN1C, CENPU, CES1, CGRRF1, CH25H, CHP1, CHP2, CHPT1, CIAO3,
CKS2, CLDN8, CLMN, CNPY3, COL15A1, COL4A2, COQ8A, CORO2A, CPA3, CPT1A, CRAT, CRIP1, CRIP2, CTDSPL, CXCL8, CYB5A, CYBRD1, CYFIP2, DCXR, DEFB1, DEGS1, DHRS7, DHTKD1, DLK1, DMAC2L,
DNAJC6, DTL, DYRK3, EAF2, EAPP, ECI2, ECPAS, EDEM1, EEF1B2, EEF1D, EFCAB11, EIF3L, ERMP1, ESD, ETFB, FAM111A, FASN, FBXO28, FCER1A, FDX1, FGB, FIS1, FMO5, FTH1, FXYD2,
GAS6, GGH, GJB1, GLB1L2, GLUD1, GLUD2, GMPS, GPC1, GRB14, GREM1, GSTO1, GUK1, HACD2, HAL, HBD, HDHD3, HEBP1, HLA-DQA1, HMBS, HOXC6, HSDL2, HTATIP2, IL13RA1, IMPDH2, INPP5F,
INTS7, ITGB3, ITM2C, JAM3, KYNU, LAGE3, LCN2, LGALS2, LITAF, LRRN3, MAPKAPK3, MELK, MGLL, MINDY1, MINPP1, MIPEP, MMD, MRPS16, MXI1, MYO1B, NAAA, NDUFB7, NDUFB8, NKX3-1, NOP53,
NOS3, NPIPB3, NPTX2, NQO2, NT5E, NUSAP1, NVL, PABPC3, PBX3, PDCD4, PDP1, PDZK1, PDZK1IP1, PECR, PINLYP, PLAC8, PLAU, POLE2, POLR1D, PPP3CA, PRPF4, PTBP3, PTGES, PUF60, PXMP4,
QPRT, RAB32, RAB4A, RB1, RDH11, REXO2, RGCC, RGS10, RMI1, RNF103, RNF138, RNF144A, RNH1, RPS4Y1, RPS5, S100A7, SC5D, SCD, SELL, SEMA3B, SERHL2, SERINC5, SERPINA3, SHROOM2, SHTN1,
SLC1A1, SLC1A4, SLC22A4, SLC25A6, SLC26A2, SLC30A1, SLC31A1, SLC35F2, SLC43A3, SLC44A4, SLC6A15, SORD, SPOCK2, SPON1, ST6GAL1, STEAP1, TFDP2, TFR2, THBD, TM4SF4, TM7SF2, TMEM14B, TMEM38B, TMSB15A, TMT1A,
TNC, TNFAIP3, TOB1, TP53I3, TPRKB, TRMT2B, TST, TUBB2A, TXN, TXNIP, TXNL1, UGCG, UGT2B15, UQCRQ, VWA5A, WFDC1, YPEL5, ZBTB18
